# DNAAF10

Organism: Homo sapiens
Source: CM4AI KOLF21J CRISPRi Gene Perturbation Atlas, Harmonizome

Up-regulated genes (297):
A3GALT2 AANAT ABHD15 ACSL5 ADAM20 ADCY4 AHR AJUBA AKR1D1 ALDH1A2 ANKRD63 ANKS4B AP4B1 APBA1 APOBEC3F AQP3 ARHGAP20 ART3 ART5 ASAH2 ASB4 B3GALT2 BAG6 BAIAP2L2 BCO1
BHLHE41 BMP8B BOLL BSPRY BTBD6 C17orf114 C1orf162 C2CD3 C3 C3orf49 C4orf50 C5AR1 CASQ2 CBFB CBR4 CCDC163 CCDC18 CCT6A CD36 CD86 CDC20B CEL CES3 CFAP221 CFAP53
CGB3 CGN CHCT1 CHGB CHL1 CHRNA1 CHRNB2 CIPC CKMT1B CNDP1 CNN1 COX8C CPB2 CPXM1 CRTC2 CRY1 CSGALNACT1 CSPG4 CX3CR1 CYP2A6 DCT DDX18 DEFB131B DHX16 DMBX1
DNAAF5 DNAH8 DNAI2 DNAJB7 DSC1 DTL EBF3 ECE2 EGFL6 EIF4E2 ELMOD1 EMILIN3 EPS15L1 F7 FABP12 FAM133A FAM186A FAM237A FAM43B FAM86B2 FCGR2A FOXC1 FOXK1 FOXR1 FSD2
FXYD2 FXYD3 GAD2 GALNT15 GALNT8 GDAP1 GGPS1 GGTA1 GH2 GLIPR1 GLIPR1L2 GLRA3 GMNN GPAT2 GPER1 GSDME GUCA1A GXYLT2 H3C13 H4C11 HEPHL1 HERPUD1 HES2 HIPK3 HMGN4
HRG HSPBP1 IFI35 IGSF9 IHO1 IL12A IL2RB IMPG1 INHA ITK ITPKA IZUMO1 KCNJ9 KCNK7 KCNN4 KCNT1 KCTD4 KHDRBS2 KIAA2012 KLF9 KLHL31 KLLN KRT86 KRTAP5-11 KY
LAMP3 LAMP5 LANCL3 LCAT LCN10 LDHAL6A LHX1 LIN28A LMCD1 LOC112694756 LRRC8E LYSMD2 MAPK8IP3 MLANA MMD2 MOK MR1 MROH2A MYD88 MYH3 MYO5B MYOT N4BP2L1 NANOGNB NBPF8
NGB NGEF NKAIN1 NKX6-2 NLRP10 NOP53 NT5DC3 OR1L6 OR52N2 OR56A4 OTX1 P3H3 PAQR6 PCDHGB6 PCDHGB7 PCK2 PCLO PDXK PDZD7 PEAR1 PEX19 PKHD1L1 PLXDC2 PNMA5 PNMA6A
POU2AF1 PRDM16 PRH2 PRSS38 PSKH2 PSMG3 PTPRH PVALEF RAB11FIP4 RAG2 RALGPS2 RASA4B RASGRP4 REPS2 REV1 RGS12 RLN1 RNF227 RPA4 RTN4RL1 SCN10A SCNN1D SEMA4F SERF1A SHE
SLC16A8 SLC22A16 SLC24A5 SLC25A31 SLC26A9 SLC39A10 SLC4A9 SLC6A3 SLFN11 SNX31 SPATA12 SPATA17 SPC24 SPI1 SPOCD1 SPON2 STAB1 STX6 SULT1A2 SULT6B1 SUMO4 SUSD2 SWSAP1 TACR1 TACR2
TACSTD2 TAL2 TAS2R30 TAS2R50 TBC1D28 TBX10 TBX19 TBX20 TCAP TCIRG1 TEKT5 TEX264 THEMIS THRSP THSD1 TM6SF1 TMC3 TMEM139 TMEM235 TMOD4 TMPRSS2 TNS2 TPRG1 TRPC6 TTC36
TUBB1 TUBB8 TVP23B UBA7 UNC13C UPK3B VWA7 WBP2NL ZAN ZBED6 ZBTB24 ZBTB34 ZC2HC1B ZFC3H1 ZFP62 ZNF14 ZNF169 ZNF470 ZNF703 ZNF761 ZNF835 ZPLD1
